Gene list: LJP006 LNCAP 3H-XMD-1150-3.33
Species: Homo sapiens
Database: Enrichr library LINCS L1000 Chem Pert
Set type: genes differentially expressed after treatment with a drug or compound
Resource: https://clue.io/

Up-regulated or higher (47):
ZFP36L2 GADD45B ID2 NDRG1 CHGB TRIB2 H2BC5 FEZ1 KRT6A DUSP5 ELN BMP2 NR4A2 CXCL2 PON2 BSG BEX1 PFKL CA1 GSTP1 CKB ZBED2 CADM1 BTG2 TFRC
KLHDC2 WDR7 SNAP25 MAN2B1 HLA-DQA1 MYO1D POLG2 ENO2 CA2 IGKV4-1 JUNB OAT TP53I3 MICAL2 SLC26A2 LPCAT1 SYT1 LBH ODC1 CCND2 CD36 SIK1

Down-regulated or lower (50):
- ADAMTS5 (ADAM metallopeptidase with thrombospondin type 1 motif 5)
- ALOX5 (arachidonate 5-lipoxygenase)
- ANPEP (alanyl aminopeptidase, membrane)
- ANXA3 (annexin A3)
- APOD (apolipoprotein D)
- ARG2 (arginase 2)
- ARID5B (AT-rich interaction domain 5B)
- AZGP1 (alpha-2-glycoprotein 1, zinc-binding)
- CRISP3 (cysteine rich secretory protein 3)
- CYP1B1 (cytochrome P450 family 1 subfamily B member 1)
- DKK1 (dickkopf Wnt signaling pathway inhibitor 1)
- EFEMP1 (EGF-like fibulin extracellular matrix protein 1)
- FKBP5 (FKBP prolyl isomerase 5)
- FMO1 (flavin containing dimethylaniline monoxygenase 1)
- G6PC3 (glucose-6-phosphatase catalytic subunit 3)
- GABRP (gamma-aminobutyric acid type A receptor subunit pi)
- GDF15 (growth differentiation factor 15)
- GPM6B (glycoprotein M6B)
- GUCY1A1 (guanylate cyclase 1 soluble subunit alpha 1)
- HACD3 (3-hydroxyacyl-CoA dehydratase 3)
- HIRA (histone cell cycle regulator)
- IFITM3 (interferon induced transmembrane protein 3)
- LOX (lysyl oxidase)
- LTF (lactotransferrin)
- LYZ (lysozyme)
- MME (membrane metalloendopeptidase)
- NFIB (nuclear factor I B)
- NIBAN1 (niban apoptosis regulator 1)
- PDE10A (phosphodiesterase 10A)
- PEX11A (peroxisomal biogenesis factor 11 alpha)
- PLAAT3 (phospholipase A and acyltransferase 3)
- PLLP (plasmolipin)
- PPM1H (protein phosphatase, Mg2+/Mn2+ dependent 1H)
- PROM1 (prominin 1)
- PSCA (prostate stem cell antigen)
- PSPH (phosphoserine phosphatase)
- S100A8 (S100 calcium binding protein A8)
- S100P (S100 calcium binding protein P)
- SLC38A1 (solute carrier family 38 member 1)
- SLC7A1 (solute carrier family 7 member 1)
- SPARC (secreted protein acidic and cysteine rich)
- SPON2 (spondin 2)
- STC2 (stanniocalcin 2)
- SYNM (synemin)
- TACSTD2 (tumor associated calcium signal transducer 2)
- TFPI (tissue factor pathway inhibitor)
- TNFAIP6 (TNF alpha induced protein 6)
- TNFSF10 (TNF superfamily member 10)
- TSPYL5 (TSPY like 5)
- UGT2B28 (UDP glucuronosyltransferase family 2 member B28)
